CPC006 SKLU1 6H-BRD-K52075040-44.4
Homo sapiens, Enrichr library LINCS L1000 Chem Pert

Set type: genes differentially expressed after treatment with a drug or compound
Resource: https://clue.io/

Up-regulated or higher (75):
ANXA2P1, AP3S2, APOC1, ARF6, ARHGAP19, AURKA, BDH2, BRD4, BSPRY, CD7, CDC14A, CLIC4, DDR2, DICER1, DNAJB4, ECPAS, EPS15, ESR1, GATA2, HMOX1, HNRNPA3, HSP90B1, ID4, IL13RA1, ITGB3,
KATNA1, KCNQ1, KDM3A, KIAA0319L, KIF5C, KRT13, KRT4, LHCGR, LHX1, LMO4, LMX1B, MACO1, MELK, MLEC, NPRL3, NR0B1, NR0B2, NREP, NRG1, NTRK2, OGFRL1, PAGR1, PNMA2, POLR1HASP, PPP2R5C,
PRMT2, PSORS1C2, PTK2B, PTMA, RENBP, RGS9, SIGLEC8, SLC27A3, SOS2, SPIDR, TADA3, TAOK2, TCP10L3, THRA, TJAP1, TPI1, TXNRD1, WASHC3, XK, ZNF839, ZNF84, ZNRF4, ZP2, ZRSR2, ZZEF1

Down-regulated or lower (53):
GATA3, CLINT1, TMEM258, TIPARP, ABCA1, H3C8, APBB2, GP9, CDC42BPA, HRK, PARP2, GYG2, GNA11, NOSIP, ELK4, CPA2, B4GALT7, PPIB, DLK2, ENPP1, NPRL2, HCG4, FERMT2, PPP1R13B, HSPA1A,
NALF2, ALDH3B1, ACTB, CASP2, CYB5R4, DSP, ALDH6A1, PLA2G15, CDC14B, ADAMTS7, OXCT1, DNPH1, ARRB2, ANGPT2, ARHGAP35, OR1D2, HLA-DRA, DRD1, KNOP1, DDX3X, PLPP1, MIF, CYP4F11, ASIC2, AMIGO2,
DDIT4, GPATCH8, CENPS
